# CPC006 SKM1 6H-quinacrine dihydrochloride dihydrate-10.0

Organism: Homo sapiens
Source: Enrichr library LINCS L1000 Chem Pert
Set type: genes differentially expressed after treatment with a drug or compound
Resource: https://clue.io/

Up-regulated or higher (128):
ABCC4, ADAM22, ADAM23, ADCYAP1, AGPAT5, AKAP9, ANKRA2, ANKRD10, APLNR, APOC1, APPBP2, ARPC4, ASGR1, ATP6V0A1, ATP6V0E1, AURKB, BBC3, C2orf68, C2orf72, CA4, CACTIN, CCKBR, CD24, CDC42, CEP76,
CGREF1, CHRNB1, CLASP2, CLCN4, COL2A1, CPA2, CTRL, DACT1, DCAF11, DDX28, DENR, DKFZP434A062, DKK3, DNAJC6, DOCK10, DPM2, DPM3, DPT, DTNB, EFR3B, ELP4, EPS8, EPS8L1, ESR1, ETV2,
FBXW10B, FRS2, GJB3, GNAI2, GPER1, GYS1, HDAC6, HUNK, HUS1, IFT122, IL13RA1, INO80B, INVS, IPPK, ITGB3, ITM2B, ITPR1, KCNJ1, KLHL27, LAMP2, LMX1B, MAPKBP1, MYC, NAP1L1, NFE2L1,
NPBWR2, NPR1, NPTN, NR0B2, NR2F6, NRCAM, NUBP1, NUDT7, NUP93, OR2J3, OXSM, PATJ, PGM1, PHGDH, PLA2G2E, PLCB3, PLEKHH3, PMP22, PMPCA, PNLIPRP2, PPP2R5D, PRAMEF11, PRAMEF12, PRR14, PTGDR,
PTMA, PTPA, PTPRJ, PYCR3, SEC61A2, SFRP1, SIGLEC8, SNTB2, SORBS3, SPICE1, ST3GAL6, SYT12, TALDO1, TANC2, TBC1D1, TBXA2R, TJP1, TLCD3A, TLL2, TUBB6, ULK2, VCL, YIF1B, ZCCHC24, ZNF132,
ZNF407, ZNF821, ZXDB

Down-regulated or lower (78):
CTNS, NPEPL1, FAM162A, RPA1, DPY19L2P2, ANGPT2, EXTL1, ZMYM2, PPP1R14B, FGFR2, TBXA2R, KHSRP, RAI14, ARID1A, PIN1, DYNC2LI1, CYLD, AP3S2, NRAS, PPP3CB, CPPED1, FLNB, PYGL, GART, SMNDC1,
ATXN7L1, CAPRIN2, CHL1, KRIT1, GATA3, CEP57, BMP7, PIP4K2B, FOLR2, NPHP4, MAP2K7, FNDC3A, CARHSP1, CD27, KIF14, JUN, STMN1, ASPN, GAPDH, EPB41L1, CABIN1, HAND2, CAPZA1, PFKL, CACNA1A,
REEP4, OPLAH, DLGAP1, HDC, URI1, HERC6, ELAVL1, LRRC15, RREB1, ADD3, BEX4, IFNA2, BMP1, RAB11FIP2, ATP2A3, GRB10, DNPEP, EYA2, RXYLT1, TMEM267, CYP3A43, CPE, PPAT, CEACAM5, CD7,
COPE, BOP1, CHMP6
